Gene set: Darinaparsin_SNU-1
Species: Homo sapiens
Database: Harmonizome dataset Tahoe Therapeutics Tahoe 100M Perturbation Atlas
Description: Darinaparsin perturbation in SNU-1 cell line (Tahoe Therapeutics)
Set type: drug perturbation
Association: gene-drug perturbation associations by differential expression of gene following drug perturbation
Measurement: gene expression by RNA-seq

Increased expression (100):
PDE4D, EGFR, HSPA5, PDGFC, MYO5C, ZNF608, MT2A, ASPH, SMYD3, MYH9, RPS12, ECT2, HSP90B1, ZSWIM6, INTS6, EXT1, ZNF217, ARL15, AKAP12, GALNT5, NFE2L2, PPP1R15A, MACF1, NPM1, HSP90AA1,
EIF4G3, RPS15A, H1-4, PSD3, AGPS, AHCYL2, ITCH, PARP14, KLC1, IFI16, RAD50, NCOA3, WNK1, PARD3B, ANXA1, FNIP1, RBFOX2, SP100, TRIM56, AEBP2, MCL1, LMO7, HNRNPH1, ATRX, CREBBP,
ATP13A3, LAMA4, RNF213, HSP90AB1, CSNK1G1, HNRNPA2B1, CHCHD3, LAMB3, ANKS1B, TGFBR3, MICAL2, UBR4, TIAM2, RBM33, ZFHX3, SATB2, APP, UTRN, SLC5A3, TBC1D8, R3HDM2, HS2ST1, CLTC, SET, NAB1,
SFPQ, TPP2, SPTBN1, PTPRK, RPL37A, PRPF40A, HDAC4, ARHGAP25, RAB21, SLC7A11, ZFAND3, PARP6, CCT5, PRELID2, CDKAL1, FAM120B, CSTPP1, SCAF8, TRA2A, POGZ, ELP4, EIF4B, ULK4, GLIS3, RAB11FIP3

Decreased expression (100):
GAPDH, RBMS3, B3GALT1, DLG1, PKM, PABPC1, PTMA, RPS6, ERO1A, MINDY2, RBPJ, CCND1, MKI67, BMP10, ACTG1, POTEF, RPL35A, GOLGA4, HSPB1, PFN1, RPS13, CPED1, NBEA, RHOA, ITGB1,
EVI5, ARL4C, CITED2, INPP4B, RTN4, LDHA, RPS23, BMP2K, FLNB, RPS8, TPM4, GPHN, P4HA1, TNFRSF11B, JMJD1C, RPL8, EEF1A1, MTHFD1L, EEF2, TPT1, GBE1, TOP2A, RPLP1, S100A9, PPP3CA,
KPNB1, RPL28, HSPD1, PHLDA1, SBF2, GNAS, IBTK, S100A4, RPL3, VCL, PCBP2, RPS25, RPLP0, HJURP, FOXP1, TOB1, SMC3, NUCKS1, GCNT1, RPL19, PYGB, P4HB, CENPF, FAM13A, HMGA1,
SCD, MYCBP2, ZCCHC7, UBE2K, ZNF292, TXNIP, DIAPH2, AGAP1, MATR3, ANKRD17, SHC1, TBL1XR1, SEPTIN7, RPS16, PDE4B, ARL6IP1, ZMYM2, PNISR, LPP, CNOT6L, TAS2R14, DIAPH3, POLR2A, EIF4A2, CAMTA1
